Organism: Homo sapiens
Source: Harmonizome dataset LINCS L1000 CMAP Signatures of Differentially Expressed Genes for Small Molecules
Set type: small molecule perturbation
Association: gene-small molecule associations by differential expression of gene following small molecule perturbation
Measurement: gene expression by L1000 assay

Increased expression (102):
FLNB, GNPTAB, ALDH1A3, RNF11, PRNP, ATP1B1, HSP90B1, AIM2, LEF1, NPTN, FGF13, MCTP1, PRKAR2B, RALB, DUSP14, DUSP22, SMS, SERPINA3, ARF1, DEGS1, KRT14, CXCR4, CD52, ID2, TARP,
TXNIP, PDIA3, EGR3, LPL, BST2, PECAM1, S100A4, AP2B1, ARHGEF3, PRR7, EMP1, CD53, CLDN8, UGCG, GOLM1, MSN, CXCL14, KRT17, GNAL, SELE, ITPR1, PLA2G2A, KLF4, RHOC, CD48,
TOMM34, MAFB, BBX, MAP2K1, IER3, CDC42, MMP7, BAG3, PRKCH, AHNAK, TGFBR2, IL7R, MCL1, MPPED2, EGR1, SFN, RGS4, VGLL4, PMEPA1, LIMS1, CTSZ, MT1E, ADD3, PTPRC, SERTAD2,
RSRP1, CD36, HSPA1A, CTSL, ITGB5, RGS5, TFPI, KRT6B, SDCBP, ANXA1, DUSP6, LAMC1, SLC12A2, 1060P11.3, SPARCL1, CAB39, KCTD9, BCL10, CXCL13, USP7, NOTCH2, PHLDA1, CX3CL1, GLIPR1, ARL6IP5,
KLF10, TM9SF3

Decreased expression (84):
ABCB6 AFP AGT AHCY AKAP1 AKR7A2 ALOX5 BEX1 C3 C4BPA CAPN3 CBS CCNA2 CD24 CD44 CDC25B CDK4 CEACAM6 CES1 CHMP4A COA3 COL16A1 COMT DLK1 ELF3
ELN EPS8L2 ERBB2 ERBB3 FABP7 FADS1 FGFR2 FGFR3 FGFR4 FOLR1 FTH1 GATM GDF15 HMOX1 IDH2 IPO13 IPO4 KCNJ15 KCNMA1 KRT19 KRT7 LCN2 LGR5 LOC100505650 MEG3
MRPL12 MRPL57 MUC16 N4BP2L2 NEB NIPSNAP1 ORM1 OXA1L PDE4DIP PNMA2 PPFIBP2 PROM1 PXDN QPRT RPIA SCD SCG5 SCGB2A1 SEL1L3 SKIC2 SLC25A6 SPINK1 STRA13 TLCD3A TOP2A
TRIB3 TRIP6 TSPYL5 TTN TYMS UCP2 VTCN1 ZDHHC13 ZIC1

Set: BRD-K76694128_DCC-2036_HEPG2_24_h_3.33_um
